Organism: Mus musculus
Source: Enrichr library HDSigDB Mouse 2021
Set type: gene signatures collected for Huntington's disease research
Resource: https://www.hdinhd.org/

Genes (9):
Aldh1l1, Cpne7, Deptor, Endou, Etv1, Pde1a, Plb1, Rorb, Whrn

Gene set: Markers Present In L5a Hsd11b1 Glutamatergic Neurons PMID26727548
Study: PMID:26727548
